BRD-K07259155_NCGC00182362-01_VCAP_24.0_h_10.0_um
Homo sapiens, Harmonizome dataset LINCS L1000 CMAP Signatures of Differentially Expressed Genes for Small Molecules

Set type: small molecule perturbation
Association: gene-small molecule associations by differential expression of gene following small molecule perturbation
Measurement: gene expression by L1000 assay

Increased expression (95):
MAFF, BAMBI, CLCN3, C6orf62, IFRD1, SWAP70, MTHFD2, CD9, CDKN1A, SEL1L3, IER5, GPX2, TXNRD1, VCAM1, AKR1C2, TSKU, CARS1, DDIT4, CBR1, FOXO4, PLPP3, EIF4EBP1, ANKRD10, ARHGAP12, PFN2,
CTSL, AKR1C3, KCTD9, P2RY14, ABHD4, ADM, ABCB6, DNAJB2, RIT1, LRP10, GCLM, DNAJB1, DDIT3, TALDO1, SLC3A2, AARS1, ID3, HMOX1, NUPR1, AKR1C1, MYO10, HSPA6, RIOK3, 1060P11.3, TGIF1,
NQO1, STC2, SAT1, CEMIP2, RPS6KA1, ME1, AKR1B10, TNFRSF1A, BLVRB, WSB1, CYP1B1, CCNG2, SLC7A11, MAN1A1, ASNS, MIR22HG, UCHL1, ARHGEF2, CBR3, G6PD, HSPA1A, ENPP1, GCLC, VGLL4, ITGB5,
SQSTM1, DSP, PCK2, ATF4, SLC7A5, CLIC4, PIR, UGDH, VEGFA, PTP4A1, S100P, KRAS, ATF3, DCLK1, KYNU, ATP1B1, PRDX1, FTH1, CA2, COMP

Decreased expression (71):
ABAT, ACOT7, ANXA6, ATP5ME, B3GNT1, BDH1, C1QBP, CCDC85B, CD320, CDC25A, CFB, CLC, COL13A1, COL1A2, COL6A1, CTPS1, CXCL1, DES, DHCR24, DTL, ELOVL6, FABP6, FASN, FEN1, FJX1,
GINS1, GINS2, GOT2, GUCY1A1, HELLS, HLA-DPA1, HMGCS1, ICMT, IFITM1, IFITM3, IL7R, INSIG1, KCTD12, LGALS3BP, LIG1, MAGEA3, MCAM, MCM2, MCM4, MRPL20, MXRA5, MYC, NDUFA2, NDUFA3, NME1,
NOLC1, NREP, PCNA, PGM1, PLAT, PNP, POLR2I, POLR2L, PRDX2, SAMSN1, SCARB1, SKP2, SLC39A8, SORL1, SRGN, SRM, ST7, SUSD4, TRIP13, TUSC3, WWC1
